Organism: Homo sapiens
Source: Harmonizome dataset Tahoe Therapeutics Tahoe 100M Perturbation Atlas
Set type: drug perturbation
Association: gene-drug perturbation associations by differential expression of gene following drug perturbation
Measurement: gene expression by RNA-seq

Increased expression (100):
HSP90AA1 HSP90AB1 FTL RACK1 EEF2 NPM1 FTH1 PABPC1 RPS3 RPS12 TOP2A HNRNPA1 RPS17 YBX1 TPM3 RPS8 HSPD1 HSPA8 RPL3 PCBP2 EEF1G RPL23 RPL4 DSPP BHLHE40
SET ZFP36L1 EEF1A1 RPL12 ENO1 HDGF PPP1R15A RPS27 RPS6 TPI1 NUCKS1 RPLP0 RPL7 RPS14 DNAJC5 VIM TMBIM6 LDHB RPL37A ARRDC3 SRRM2 RPS2 EIF4G1 DSTN RPL18
RPS19 CBX3 APLP2 PA2G4 RPL37 RPS4X DDIT4 HNRNPDL GPX4 CD9 AHNAK RPL5 RPL10A MYL6 ANP32B TMA7 HMGA1 AP2M1 NACA SSRP1 RPL8 HMGN2 PSMA7 RPLP1 RPL21
CCT5 TUBA1B SLC25A5 YWHAH NFE2L1 RPL11 MSN RPL9 SOX9 PGAM4 HMGB2 EPCAM RPS7 PRKDC PKM PTGES3 RPL36 RPS27A RPL27 SUPT16H MKI67 HNRNPA2B1 CENPF COX6C ANP32E

Decreased expression (100):
NDRG1, HSPA5, FN1, ACTG1, ITGA2, FNDC3B, TRIO, HSP90B1, GAPDH, ELL2, ERO1A, TSC22D2, PTK2, LMO7, NPEPPS, CD2AP, ERBIN, MYO6, GBE1, SMURF1, MARCHF6, NAMPT, GOLGA4, ZFAND3, LPP,
GRB10, TPT1, RBM39, ARID4B, RICTOR, FHIP1A, DTNA, EXT1, UBR5, SAMD4A, ASPH, FAM3C, ITCH, MBOAT2, STRN3, DSCAM, UBE2H, EFNA5, KMT2E, SPAG9, AKAP13, RASA2, PTPN12, RCOR1, JMJD1C,
DCBLD2, NRIP1, FBXO32, TMEM263, OGA, NIPBL, RAB1A, SDC4, SEC31A, LAMB3, KDM5B, TM4SF1, LIMCH1, LAMC2, UBE2E2, KMT2C, MDM2, UBE2D3, AP3B1, RALGPS2, NEK7, RLF, SBF2, GPRC5A, TMSB10,
NFKBIZ, KDM3A, CTNNA1, ZFAND6, FLNB, MYO1E, WSB1, CTNND1, MEF2A, CDC73, NF1, ARHGAP5, ALCAM, MICAL3, RAB11FIP1, CDCP1, RUNX1, GSK3B, ZNF292, RBPJ, IGF2BP2, UBE2E1, TMEM165, ANKRD28, HIF1A

Gene list: Afatinib_NCI-H2347
Afatinib perturbation in NCI-H2347 cell line (Tahoe Therapeutics)
